# Rhoa G17V Peripheral Lymphoma GSE83918 1

Organism: Mus musculus
Source: Enrichr library RNAseq Automatic GEO Signatures Mouse
Set type: genes differentially expressed between conditions of a GEO RNA-seq study

Up-regulated or higher (250):
Tuba1a Arhgdia Antxr2 Map1lc3b Msn Slc38a12 Fes Tmem50a Lsp1 Sp140 Gm9385 Nckipsd Evi2b Phyh Ccpg1 Pitpna H2-Q6 Cdk2ap2 Rgs19 Tmem184b Tfeb Gimap7 Ceacam1 Gimap3 Prr13
Wbp2 Gga1 Ifng Gm11914 Cebpb Gm13772 Ywhaz Stx7 Gm15433 Bcl10 Tyk2 Sp2 Smim14 Rassf3 Psenen-ps Yipf3 Gm10359 Il2rg Hck Cybb Ppt1 Mcl1 Ubb Arpc2 Lars2
Cyba Serp1 H2-D1 Prkcd Ucp2 Tmem59 Jund Pnpla2 Txndc5 Csprs Pirb Glmp Rhof Tfe3 Bin2 Cd74 Psmb9 Gm2389 Tgfb1 Ier2 Capzb Ctsz S100a10 Tap1 Creb3
H2-T23 Crtc2 Dlgap4 Atp6v0b Pik3cd Il27ra Igsf6 Ubb-ps Rin3 Ypel3 Perp Fmnl1 Rbms1 Selenow Herpud2 Irf1 Ubl3 Mapre2 Ier5 Slfn2 Casp4 Efhd2 Irf2 Naaa Rpl10-ps1
Stat3 Dazap2 Susd3 Gm10231 Plbd1 Acaa1a Eif1 H2-Ab1 Nfam1 Jak3 Rab24 B4galnt1 Ppm1m Cdkn1a Abcd2 Myo1f Rbx1-ps Tcp11l2 Tapbp Slc2a1 Vps37c Il6ra Rab4b Tes Brd4
Cmtm6 Tprg1l Gm15427 Pigs Atp6ap1 Gm5616 Napsa H2-K1 Itgam Arrdc1 Rabac1 Dbnl Icam1 Laptm5 Snx20 Srgn Cdk9 Xdh Samhd1 Nfkbia Plekhb2 Id2 Fgr Ppp1r18 Plcg2
Selenok Arf4 Nfil3 Junb Rnf13 Klf2 Man2b1 Cd52 Kctd12 Lrp10 Rpsa-ps10 Nfkbib Casp1 Il4ra Il10rb Prmt2 Tmem50b Fxyd5 Rarg Arsb Camta2 Shisa5 Gapt Tpd52 Csf2ra
Ppp2r2a Ly6a Gm29013 Mboat7 Socs3 Cd48 Irak4 Ctsa Dusp1 Lypla2 Rassf5 Scamp4 Zyx Anapc2 Pacs1 Gltp H2-Q7 Erp44 Zfp36 Arpc1b Sowahc Emilin2 Pld4 Tbc1d15 Edem2
Rps6ka4 Arhgap25 Rab7 Gnas Dennd1c Gm12671 Wls Map3k9 Rogdi Coro1b Ptpn1 Gpr141 Mapkapk3 Tnfrsf1b Nfkb2 Rps27rt Pik3ap1 Ncf1 Stk40 Traf1 Cacna1s Rap1b Ncstn Cd300lb Ap1s2
Gm14539 Rela Scamp3 Myadm Tpp1 Ccr1 Stxbp2 Ltb Zdhhc9 Tmsb4x Sh3bgrl3 Spi1 Themis2 Gm15725 Ncf4 Lpcat4 Sp140l1 Egr1 Arl8a Dusp6 Ncf2 Gpr108 Gadd45g Twf2 Trim8

Down-regulated or lower (250):
Abcb6, Abcg4, Adcy1, Adcy6, Alad, Alg10, Alms1, Als2, Ank1, Ano1, Anp32a, Aqp1, Art4, Atic, Axin2, Bard1, Birc6, Btnl10, C2cd4a, Ca2, Camk2g, Camk4, Cbx3-ps6, Cbx5, Ccdc107,
Ccdc18, Cct2, Cenpb, Chd4, Ckap5, Cldn13, Cnnm1, Cpsf4l, Creb5, Csnk2a1, D430041D05Rik, Ddx23, Dhcr24, Dmtn, Eef1a1, Eef1b2, Eef2, Eif2s3x, Elfn2, Endou, Ephb2, Ermap, Fam133b, Fem1b, Fndc8,
Foxo3, Fubp1, Gabpb2, Gm10275, Gm11935, Gm13302, Gm13331, Gm14212, Gm14780, Gm15500, Gm16270, Gm17213, Gm17808, Gm19104, Gm19125, Gm2310, GM28285, Gm28437, Gm28900, Gm28924, Gm29383, GM43337, Gm43850, Gm44282, Gm6030,
Gm7451, Gm7536, Gm7707, Gm9938, Gzma, H1f1, H1f2, H1f3, H1f4, H2ac10, H2ac13, H2ac15, H2ac18, H2ac19, H2ac20, H2ac22, H2ac4, H2ac6, H2ac7, H2bc11, H2bc12, H2bc13, H2bc14, H2bc15, H2bc18,
H2bc22, H2bc3, H2bc4, H2bc6, H2bc7, H2bc8, H2bc9, H3c1, H3c11, H3c13, H3c15, H3c2, H3c3, H3c4, H3c6, H3c7, H3c8, H4c1, H4c11, H4c12, H4c14, H4c16, H4c18, H4c2, H4c3,
H4c6, H4c8, Htt, Inhca, Rif1, Ipo7, Iws1, Kif1c, Klhl11, Klhl9, Kpnb1, Lef1, Lrrc66, Lrrtm4, Luc7l3, Marchf6, Marf1, Mars2, Mib1, Mical3, Mns1, Mtf2, Nck2, Nedd4, Nopchap1,
Notch1, Npm1, Nsa2, Nucks1, Or10z1, Or1i2, Pabpc4, Pafah1b1, Patl2, Pfas, Phf14, Pip4k2b, Pklr, Podxl, Polq, Psg16, Psme4, Ptpn4, Pum2, Purb, Rack1, Rad54l2, Rbm4, Rlim, Rpia,
Rpl10-ps3, Rpl10a, Rpl11, Rpl15, Rpl23, Rpl27a, Rpl31, Rpl36a, Rpl39, Rpl5, Rpl6, Rpl7a, Rpl7a-ps5, Rps12, Rps12-ps3, Rps13, Rps15a, Rps20, Rps4x, Rps6, Rps8, Sav1, Serbp1, Setd7, Slc25a37,
Slc25a51, Slc30a10, Slc43a1, Slc4a1, Slc5a9, Slfn14, Slurp1, Smc4, Sod1, Sox6, Spta1, Sptb, Supt16, Suz12, Syncrip, Syt13, Tal1, Tatdn2, Tbc1d13, Tcf12, Tcf20, Tfrc, Thy1, Tmcc2, Tmem87a,
Tnpo1, Tnxb, Topbp1, Tpcn1, Tspan8, Uba52rt, Ube2o, Ubxn7, Urb2, Usp24, Usp34, Usp9x, Wdr76, Xiap, Xpo7, Xrcc6, Ywhaq-ps1, Zbtb33, Zc3h7b, Zfp101, Zfp329, Zfp644, Zfp966, Zkscan8, Zscan25

Study: GSE83918
